Organism: Mus musculus (genes given as human orthologs)
Source: ChEA3 benchmark signatures
Content: genes that go up after a single transcription factor is knocked out, knocked down or overexpressed (GEO study)

Genes (126):
CD72, DNAH12, AP4M1, CD300LF, CLEC12B, NRGN, BLM, FGA, CIRBP, CDH26, OSCP1, SAMHD1, MANSC1, ALOX12, MTHFD1, LILRB4, BANK1, TSPYL4, TBC1D10C, SCARA3, PPIL6, TLR1, SAT2, CLEC1B, ESM1,
EFHC2, HPCAL4, CRISPLD1, CTSW, TUBB1, CHAC1, ST6GALNAC5, TTR, TREML1, CCKAR, CASP4, IRAG2, DHTKD1, RFX5, MS4A1, PARP11, SELL, MYH7, CARNS1, COL20A1, CD300LB, MIR22HG, HDDC2, NR3C2, SLC38A6,
TTC6, ABCC4, CCDC122, HAAO, FCMR, SLC35D2, SPINK8, ZFAND4, TRIM5, BTLA, FAM120AOS, H1-2, PTPN22, ADAMTS20, LRGUK, EFCAB7, BPIFA1, SERPINA7, SYBU, KCTD14, LTF, PF4, FOS, PTPN20, CUZD1,
ACVR2A, CD19, TPD52L1, TMEM203, CTSE, CD79A, ZGRF1, UQCC5, EGR1, FKBP1B, ACAP1, ALB, CRISP1, PLAC8, NTAN1, LACC1, LST1, PPBP, RPGR, OFD1, GNA14, F5, ACKR4, DEFB1, THY1,
PDK1, PATE4, POU2AF1, HSPB6, BLK, KLRD1, SLC25A53, CD79B, CCDC62, SFT2D3, POLN, TNFRSF13C, GP1BB, TMEM40, PIH1D2, ADGRE4P, DEFB4A, CNTN1, CLDN23, ZBTB22, CDC14B, STX11, CD163L1, ADAMDEC1, FYB1,
ALDH5A1

Experiment: GATA5 KO MOUSE GSE47425 CREEDSID GENE 413 UP
